Silenced gene: CHST12
Species: Homo sapiens
Database: CM4AI KOLF21J CRISPRi Gene Perturbation Atlas, Harmonizome

Up-regulated genes (241):
ABCA13 ABCA6 ACAD9 ACP4 ADAP2 ADH1A AGBL1 ALAS2 AMIGO2 ANKRD16 ANKS4B APBB1IP APLNR APOA2 APOBEC4 APOLD1 ARHGEF25 ARSF ASAH2 AURKC AVPR1B B3GNT3 BFSP2 BICDL1 BIN2
BORCS6 BTK C10orf90 C1orf141 C3orf22 CAMK2A CASS4 CCDC154 CCN6 CFAP100 CFAP299 CHCT1 CHRM4 CHST5 CIMIP1 CITED2 CLDN14 CLDN16 CLEC18B CNOT9 CNTN5 COMMD7 CPHXL CPLX4 CPO
CRYBB3 CRYZL2P-SEC16B CTAGE9 CYP24A1 DDX4 DLX4 DMRT1 DNAH12 DNAJC15 DPYSL5 DRD3 DSTN EDN1 EID2 ELFN2 ENDOD1 ENKUR ERH F2RL2 FAM107A FAM181B FAM90A1 FER1L6 FGF3 FGFBP2
FMO2 FOXE1 FOXG1 FPR3 FRMD8 GASK1B GBP5 GFUS GHDC GLUD2 GNG8 GPR146 GPR21 GPR26 GRIN1 GTF2H5 H3C3 HACL1 HSPB2 HSPB6 IDI2 IDO2 IGFL4 IL12A IL2RB
IRF8 KCNA7 KCNE3 KCNK4 KHDC3L KIAA0040 KLF4 KLHL10 LAMP5 LCN2 LGALS14 LHX9 LIFR LTBP2 LYVE1 MAPKAPK2 MECOM MIA MID1 MMP10 MMP16 MPIG6B MS4A4A MSH6 MTCH1
MTPAP MTTP NDE1 NDP NDST4 NEU4 NHERF1 NLRP3 NLRP5 NOD1 NOG NPFF NPPA NRN1 NSG2 NUTM2F OAF OC90 OLFML1 OMA1 OTOA P2RX2 PBK PCDHA2 PCDHA9
PCDHB10 PCDHGA12 PCDHGA3 PDE6C PDHX PEX3 PGM5 PHLDA3 PIGZ PLA2G2A PLOD1 PLP1 PLSCR2 PNLDC1 POF1B POLR2I PRDM7 PRSS37 PRSS51 PSG3 PSKH2 PTPN12 RAD54L RAP2B RASAL3
RASD2 RHOU RNF222 RTL5 SACK1A SAXO5 SCRT2 SELENOS SEMA7A SENP7 SERPINC1 SFT2D2 SGSH SIDT1 SLC22A13 SLC25A34 SLC26A1 SLC26A4 SLC2A7 SLC35E2B SLC9A2 SLCO2B1 SMNDC1 SMYD1 SPATA22
SPDYE9 SPI1 SQOR SRP14 SST STK11 SYNC SYNPO SYT15 TAF1D TAF9B TEKT2 TEX29 TEX38 TFDP1 TGM1 THRSP THSD8 TMC2 TMEM154 TMEM59 TMPRSS11E TNFSF4 TNIP3 TNS4
TRMT61B TSPAN13 TTC21A UBQLNL UGP2 UTS2 VCAN VCX3A VWC2L WDR77 WT1 ZFP92 ZNF324B ZNF589 ZNF703 ZNF835
